Gene list: Imiquimod (maleate)_CFPAC-1
Species: Homo sapiens
Database: Harmonizome dataset Tahoe Therapeutics Tahoe 100M Perturbation Atlas
Description: Imiquimod (maleate) perturbation in CFPAC-1 cell line (Tahoe Therapeutics)
Set type: drug perturbation
Association: gene-drug perturbation associations by differential expression of gene following drug perturbation
Measurement: gene expression by RNA-seq

Increased expression (100):
NAMPT, TSC22D2, HSP90AB1, HIF1A, ITGB1, FAM13A, SPTBN1, HSPA5, ELL2, NPM1, ANKRD11, CCNY, ADAM9, AKAP12, TOP1, DHX15, MAP4K4, TFG, PPP1R15A, NUP58, UBA6, SPAG9, MYH9, KMT2E, BTAF1,
USP3, RPL4, HELZ, ERRFI1, CDC73, APP, WAC, SLMAP, ZNF292, OGA, PPP2R2A, TNIP1, FXR1, TRIO, ATP13A3, DYRK1A, GARS1, TPM3, RAB8B, TRA2A, UGCG, MATR3, GPCPD1, MCTP1, CTNND1,
OSBPL9, SMG7, DHX9, HSPA8, RBM39, RLF, PGK1, FHIP1A, QKI, RTN4, HNRNPA1, FAM162A, LUC7L3, HPCAL1, CCNL1, VEZT, RASA2, CTNNA1, NFKB1, FUT8, SLC5A3, PLAU, NCKAP1, PUM2, RBPJ,
ACTR3, OLA1, HSP90AA1, HNRNPU, YTHDC1, SNAPC1, PTPN14, PNN, PSMD14, MYO1B, NPEPPS, YBX1, CLIP4, RAB1A, DDX52, SUCO, KDM6A, ARL5B, ABI1, NEK7, NAP1L1, PNPLA8, CASC3, EPB41L2, KRT8

Decreased expression (100):
MT2A, GAPDH, IGFBP3, TMSB10, CP, HLA-B, IFI27, CD55, MMP7, B2M, SYNE2, KRT19, FTL, MT1X, FTH1, APOL1, NDRG1, ISG15, VIM, IFI6, EFNA5, RNF213, SERPINB1, S100A6, MAML2,
COXFA4L3, IFITM1, CSTB, PITPNC1, RPL23, MX1, ATP1B1, PARP14, SLC38A1, RPL35A, EGR1, HMGA1, LOC112694756, MX2, ZSWIM6, ZFP36L1, RAB7A, SP100, LCN2, MYO1E, IFI16, RAD51B, AGAP1, JUP, IFITM3,
P4HB, ALCAM, EIF1, SLC6A14, TPT1, ZBTB20, F3, S100A10, LOC102724023, RPS29, HLA-A, EIF2AK2, LRRFIP1, SERPINA1, EHBP1, NABP1, ANXA4, RPLP1, LMO7, RPS8, IFIT3, RPL34, ABL2, S100A11, MRPS6,
SCD, ST8SIA6, MUC4, INPP4B, PMP22, TMC5, PDE4D, AHNAK2, RPS19, PARD3, TXNIP, SAMD9, NRG3, OSMR, PCDH7, PDIA3, CMIP, ITGA2, BPTF, ITGA3, MUC1, LY6E, TANC2, HERC4, MUC16
